CPC020 A549 6H-memantine hydrochloride-10.0
Homo sapiens, Enrichr library LINCS L1000 Chem Pert

Set type: genes differentially expressed after treatment with a drug or compound
Resource: https://clue.io/

Up-regulated or higher (83):
- ABCD3 (ATP binding cassette subfamily D member 3)
- ABLIM1 (actin binding LIM protein 1)
- ADA (adenosine deaminase)
- ADH5 (alcohol dehydrogenase 5 (class III), chi polypeptide)
- AMDHD2 (amidohydrolase domain containing 2)
- ANP32A (acidic nuclear phosphoprotein 32 family member A)
- APEH (acylaminoacyl-peptide hydrolase)
- APOBEC3A (apolipoprotein B mRNA editing enzyme catalytic subunit 3A)
- APOBEC3B (apolipoprotein B mRNA editing enzyme catalytic subunit 3B)
- APOC4 (apolipoprotein C4)
- APOE (apolipoprotein E)
- ARFIP1 (ARF interacting protein 1)
- ARID5B (AT-rich interaction domain 5B)
- ARPC2 (actin related protein 2/3 complex subunit 2)
- ARSL (arylsulfatase L)
- ASB4 (ankyrin repeat and SOCS box containing 4)
- ASGR2 (asialoglycoprotein receptor 2)
- ASH1L (ASH1 like histone lysine methyltransferase)
- AURKA (aurora kinase A)
- BCAP29 (B cell receptor associated protein 29)
- BCL6 (BCL6 transcription repressor)
- BRCA2 (BRCA2 DNA repair associated)
- BTBD2 (BTB domain containing 2)
- C11orf71 (chromosome 11 open reading frame 71)
- C1D (C1D nuclear receptor corepressor)
- CACNG5 (calcium voltage-gated channel auxiliary subunit gamma 5)
- CAPN10 (calpain 10)
- CAPN6 (calpain 6)
- CBLL1 (Cbl proto-oncogene like 1)
- CCDC144A (coiled-coil domain containing 144A)
- CCDC59 (coiled-coil domain containing 59)
- CCT8 (chaperonin containing TCP1 subunit 8)
- CDC14A (cell division cycle 14A)
- CLEC16A (C-type lectin domain containing 16A)
- CMPK1 (cytidine/uridine monophosphate kinase 1)
- CPNE3 (copine 3)
- CREBBP (CREB binding lysine acetyltransferase)
- CYP1A2 (cytochrome P450 family 1 subfamily A member 2)
- CYTH1 (cytohesin 1)
- DBP (D-box binding PAR bZIP transcription factor)
- DERA (deoxyribose-phosphate aldolase)
- DNAJC6 (DnaJ heat shock protein family (Hsp40) member C6)
- EHD2 (EH domain containing 2)
- EPS15 (epidermal growth factor receptor pathway substrate 15)
- EPS8 (EGFR pathway substrate 8, signaling adaptor)
- FZD7 (frizzled class receptor 7)
- GABRA6 (gamma-aminobutyric acid type A receptor subunit alpha6)
- GOLGB1 (golgin B1)
- GRM5 (glutamate metabotropic receptor 5)
- HNRNPH2 (heterogeneous nuclear ribonucleoprotein H2)
- IGHM (immunoglobulin heavy constant mu)
- JMJD7 (jumonji domain containing 7)
- LAP3 (leucine aminopeptidase 3)
- LGI1 (leucine rich glioma inactivated 1)
- MAU2 (MAU2 sister chromatid cohesion factor)
- MOG (myelin oligodendrocyte glycoprotein)
- MSRA (methionine sulfoxide reductase A)
- MSX1 (msh homeobox 1)
- NET1 (neuroepithelial cell transforming 1)
- NPAS2 (neuronal PAS domain protein 2)
- NPBWR2 (neuropeptides B and W receptor 2)
- NUP85 (nucleoporin 85)
- P2RY13 (purinergic receptor P2Y13)
- PLS1 (plastin 1)
- PLXND1 (plexin D1)
- PMP22 (peripheral myelin protein 22)
- PRCP (prolylcarboxypeptidase)
- PREPL (prolyl endopeptidase like)
- PRSS23 (serine protease 23)
- PSMB10 (proteasome 20S subunit beta 10)
- RAD50 (RAD50 double strand break repair protein)
- RARB (retinoic acid receptor beta)
- SLC5A6 (solute carrier family 5 member 6)
- SMYD3 (SET and MYND domain containing 3)
- SORBS3 (sorbin and SH3 domain containing 3)
- ST3GAL6 (ST3 beta-galactoside alpha-2,3-sialyltransferase 6)
- TAF1A (TATA-box binding protein associated factor, RNA polymerase I subunit A)
- TAF6 (TATA-box binding protein associated factor 6)
- TIPARP (TCDD inducible poly(ADP-ribose) polymerase)
- TRIM13 (tripartite motif containing 13)
- ZNF451 (zinc finger protein 451)
- ZNF821 (zinc finger protein 821)
- ZNF83 (zinc finger protein 83)

Down-regulated or lower (83):
- ATP2A3 (ATPase sarcoplasmic/endoplasmic reticulum Ca2+ transporting 3)
- AKT1 (AKT serine/threonine kinase 1)
- CDKN2A (cyclin dependent kinase inhibitor 2A)
- PRR5 (proline rich 5)
- CDC45 (cell division cycle 45)
- SNHG20 (small nucleolar RNA host gene 20)
- BBIP1 (BBSome interacting protein 1)
- GABRP (gamma-aminobutyric acid type A receptor subunit pi)
- DOCK6 (dedicator of cytokinesis 6)
- ANKRD12 (ankyrin repeat domain 12)
- FBXO11 (F-box protein 11)
- CACNA1I (calcium voltage-gated channel subunit alpha1 I)
- PRPF18 (pre-mRNA processing factor 18)
- BRD3OS (BRD3 opposite strand)
- DKK3 (dickkopf Wnt signaling pathway inhibitor 3)
- OGFRL1 (opioid growth factor receptor like 1)
- RBKS (ribokinase)
- DBH (dopamine beta-hydroxylase)
- IL13RA1 (interleukin 13 receptor subunit alpha 1)
- LSM14A (LSM14A mRNA processing body assembly factor)
- SH3BP5 (SH3 domain binding protein 5)
- GPD2 (glycerol-3-phosphate dehydrogenase 2)
- HAVCR1 (hepatitis A virus cellular receptor 1)
- CENPC (centromere protein C)
- DNAJB2 (DnaJ heat shock protein family (Hsp40) member B2)
- NR0B1 (nuclear receptor subfamily 0 group B member 1)
- NPR2 (natriuretic peptide receptor 2)
- GTF2E2 (general transcription factor IIE subunit 2)
- KNG1 (kininogen 1)
- DTNA (dystrobrevin alpha)
- KCND3 (potassium voltage-gated channel subfamily D member 3)
- GYS1 (glycogen synthase 1)
- CDKN2D (cyclin dependent kinase inhibitor 2D)
- KRT5 (keratin 5)
- ATAD2 (ATPase family AAA domain containing 2)
- GAPDH (glyceraldehyde-3-phosphate dehydrogenase)
- DR1 (down-regulator of transcription 1)
- OR7A5 (olfactory receptor family 7 subfamily A member 5)
- KIAA0485
- MARS1 (methionyl-tRNA synthetase 1)
- CTTN (cortactin)
- NR0B2 (nuclear receptor subfamily 0 group B member 2)
- ADCK2 (aarF domain containing kinase 2)
- NOS3 (nitric oxide synthase 3)
- GDPD5 (glycerophosphodiester phosphodiesterase domain containing 5)
- DPY19L2P2 (DPY19L2 pseudogene 2)
- HFE (homeostatic iron regulator)
- PGGT1B (protein geranylgeranyltransferase type I subunit beta)
- TMEM131L (transmembrane 131 like)
- BET1 (Bet1 golgi vesicular membrane trafficking protein)
- ARHGAP26 (Rho GTPase activating protein 26)
- DDX28 (DEAD-box helicase 28)
- PTPRC (protein tyrosine phosphatase receptor type C)
- CASKIN2 (CASK interacting protein 2)
- CARMIL1 (capping protein regulator and myosin 1 linker 1)
- GYG2 (glycogenin 2)
- H2BC8 (H2B clustered histone 8)
- ARF6 (ARF GTPase 6)
- AUP1 (AUP1 lipid droplet regulating VLDL assembly factor)
- FUBP1 (far upstream element binding protein 1)
- BID (BH3 interacting domain death agonist)
- XBP1 (X-box binding protein 1)
- ZXDC (ZXD family zinc finger C)
- NRIP3 (nuclear receptor interacting protein 3)
- ATP6V1D (ATPase H+ transporting V1 subunit D)
- NPC1 (NPC intracellular cholesterol transporter 1)
- VIPAS39 (VPS33B interacting protein, apical-basolateral polarity regulator, spe-39 homolog)
- ERLIN1 (ER lipid raft associated 1)
- COPS7B (COP9 signalosome subunit 7B)
- GFAP (glial fibrillary acidic protein)
- RTN3 (reticulon 3)
- ARHGAP35 (Rho GTPase activating protein 35)
- TFDP1 (transcription factor Dp-1)
- IL27RA (interleukin 27 receptor subunit alpha)
- ASAH1 (N-acylsphingosine amidohydrolase 1)
- CWC25 (CWC25 spliceosome associated protein)
- CDHR1 (cadherin related family member 1)
- RAC2 (Rac family small GTPase 2)
- EML3 (EMAP like 3)
- ADK (adenosine kinase)
- EHBP1 (EH domain binding protein 1)
- DHRS2 (dehydrogenase/reductase 2)
- ATN1 (atrophin 1)
